EMF-sumo1-6
Homo sapiens, Enrichr library LINCS L1000 Chem Pert Consensus Sigs

Set type: genes differentially expressed after treatment with a drug or compound
Resource: https://maayanlab.cloud/sigcom-lincs/#/Download

Up-regulated or higher (247):
CLGN, U2AF1, ANXA3, TERF1, DPY19L1, SC5D, TUBB4B, MBP, HMGB1, GTSE1, KIF18A, MYBL1, LPCAT1, PCP4, BPHL, TARDBP, BUB1, TRMT112, CAV2, KIF23, CCDC86, EIF4G1, ALCAM, ACTA1, POU2AF1,
TAP1, MIS18BP1, VSNL1, DIP2C, CKM, TMEM70, KHDRBS3, CEACAM5, MYL2, CKAP2, CAPZB, GPSM2, BZW2, SCGB2A2, CTR9, NAT1, CKS2, TUBB3, CD79B, DUOX2, SCUBE2, BASP1, AURKB, NUDT15, PSD3,
SYT1, PKIA, OXA1L, NT5DC2, CXCL13, ZNF721, LMNB2, ABCC5, CNPY3, TPD52, CCDC47, ST6GALNAC5, SERPINB9, NEBL, ZDHHC13, MARCKSL1, EREG, PUF60, ENTPD4, ALDH1A3, MX1, OXTR, PPIF, PLXNC1, POLR2L,
CTBP2, PBK, MAGEA6, STK10, PPP3CA, RSRP1, CXCL9, ZNF160, CAP1, PPP3CB, MS4A1, PAK1IP1, BICD2, ZC2HC1A, BAD, IKZF1, KRT14, CALCA, VPREB1, HPRT1, CCND1, ENY2, SPOCK1, KLK10, MRPS28,
MATN2, LAMP5, DNA2, CAPZA1, SNX7, ZBTB38, STAT1, HMG20B, TMSB15A, DLST, RB1, STK3, HNRNPM, MYBPC1, CHCHD7, ARMCX2, HAUS2, TUBB2B, CXCL1, MTERF3, CDC7, MICU2, SORL1, FEN1, DLK1,
ENO3, MSMB, IRS1, SRPX2, TM7SF2, KDM1A, RAB38, RFC3, TFAP2C, INHBB, PRKCB, SRPX, USP22, MZB1, DLGAP5, INSR, CCNA2, MMP10, PDP1, G3BP1, CD79A, PBX3, RBM25, RPA3, FABP4,
CBFB, TSPAN13, AMPD1, TCL1A, EFHD1, ZBTB18, POPDC3, CD200, NBN, MAGEA12, DEPDC1, TOP2A, WT1, POLR3G, ATF5, RDH14, GALC, MAGEA3, IRF4, TTN, WASL, VRK1, SPINT2, ZMYM2, ANOS1,
CENPE, IFI27, SELENOP, ENPP2, NR2F6, KLK11, CDCA4, TGFB2, L1TD1, GREB1, RAD54B, MARCKS, NCAPG, AKR1C2, CPNE3, ADGRG6, LAPTM4B, HMGB3, ISG15, NPY, CEP55, CCNF, ARHGAP29, PCNX4, RAPGEF2,
BANK1, CORO1A, ZNF423, COL4A6, MAGEA4, HNRNPAB, TUBB2A, PPP1R14B, CYCS, ATP8B1, CDKN3, FBXO5, HMMR, PPP2R5C, CCN6, KIF20A, CIT, ARFGEF1, CDC20, PTHLH, UBE2S, INTS6, PIP4K2A, PXDN, FBXW12,
ATP6V1D, NKX2-1, NR1H2, AGPAT5, PNN, SIRT3, SMARCA1, CIRBP, MYL1, TNFRSF17, IMPDH2, CD81, DHCR24, FAM120A, KPNA2, JADE3, RCN2, CHST12, HACD3, CD19, SLCO4C1, CYP4B1

Down-regulated or lower (249):
ABCC10, ABCG2, ACSF2, ACVR1B, ADAMDEC1, ADAMTS1, ADAMTS5, ADAT1, ADM, AGT, ALDH1A1, ALOX5AP, APOC2, APOLD1, AQP3, AQP9, ARHGEF3, ASNS, ATF3, ATP2B1, ATP6V0E2, BECN1, C1R, C1RL, C1S,
C3, C4BPA, C5AR1, CA4, CALCOCO2, CAMK2N1, CAPG, CCL2, CD14, CD163, CD55, CEBPB, CFB, CFD, CHI3L1, CIB1, CLIP3, CNN1, COL9A3, COMT, CPA3, CPB1, CRIP1, CST3, CTSB,
CTSS, CXCL8, CYBRD1, CYP1B1, DCN, DDIT3, DDIT4, DEFA5, DEPP1, DMBT1, DPP4, DSTN, EDN3, EEF1AKMT3, EGR1, EMP1, EMP3, EMX2, EPS8, ETHE1, F13A1, F3, FABP7, FAM107A, FBLN1,
FCGBP, FHL2, FMOD, FOLR1, FOSL2, FTH1, FXYD3, GABARAPL1, GALNT12, GATM, GBP2, GDF15, GLRX, GLUL, GPRC5A, GRIA2, GSTO1, GYPC, HDDC2, HEG1, HERPUD1, HK2, HLA-DMA, HLA-DMB, HLA-DQA1,
HMOX1, HOPX, HSD11B2, HSPA6, HSPB1, HSPB8, IFI30, IFRD1, IGFBP6, IL10RA, IL32, IL6, IRS2, ITGAM, ITGB2, ITGBL1, ITK, ITM2A, ITPRID2, JUND, KCNN4, KIF3B, LGALS1, LGALS4, LGALS8,
LGR5, LIMA1, LMOD1, LRP1, LTF, MANSC1, MAP3K7CL, MAST4, MECOM, MEIS1, MGLL, MINDY1, MITF, MKNK1, MMP7, MOCOS, MS4A4A, MT1E, MT1F, MT1G, MT1HL1, MT1M, MT2A, MTMR11, MVP,
MXI1, MYC, NAMPT, NDFIP1, NDRG1, NDRG2, NHERF1, NR4A2, NT5E, NUPR1, OBSL1, OLR1, P2RX4, PAN2, PCID2, PCK2, PDGFC, PDZK1IP1, PERP, PHGDH, PHKA1, PHLDA1, PLA2G15, PLBD1, PLCB1,
PLSCR3, PLTP, PMP22, POLR2I, PRAME, PRELID3B, PROM1, PRSS8, PTGS2, PYROXD1, QPRT, QSOX1, RAB29, RARRES1, RBM34, REG1A, REG1B, REG3A, RGS10, RGS16, RGS2, RHOBTB3, RNF128, S100A8, S100A9,
SAMSN1, SCD5, SCRG1, SECTM1, SERPINA3, SERPINB2, SH3YL1, SIRPA, SLC11A1, SLC11A2, SLC16A1, SLC1A3, SLC2A3, SLC4A4, SLC5A6, SLPI, SMARCA2, SMPDL3A, SNCAIP, SOD2, SORBS2, SPINK1, ST18, STAT6, SULT1A1,
TCIM, TFPI, TGFBR3, TGM2, TM4SF1, TMEM158, TMEM176A, TNFSF10, TNFSF13, TNXB, TPPP3, TPSAB1, TPSB2, TRAF5, TRIM16, TSC22D1, TSPAN1, TSPAN8, TXN, UGT2B28, VEGFA, VSIG4, ZIC1, ZNF586
